Organism: Homo sapiens
Source: Enrichr library LINCS L1000 Chem Pert
Set type: genes differentially expressed after treatment with a drug or compound
Resource: https://clue.io/

Up-regulated or higher (53):
- AMDHD2 (amidohydrolase domain containing 2)
- HESX1 (HESX homeobox 1)
- PAGR1 (PAXIP1 associated glutamate rich protein 1)
- ALDOC (aldolase, fructose-bisphosphate C)
- BAG4 (BAG cochaperone 4)
- SPAG7 (sperm associated antigen 7)
- BLOC1S1 (biogenesis of lysosomal organelles complex 1 subunit 1)
- DYSF (dysferlin)
- TMEM230 (transmembrane protein 230)
- ELAC2 (elaC ribonuclease Z 2)
- BCAP29 (B cell receptor associated protein 29)
- CASP6 (caspase 6)
- FAM174C (family with sequence similarity 174 member C)
- LSM14A (LSM14A mRNA processing body assembly factor)
- GOLGA2 (golgin A2)
- FXN (frataxin)
- TAF1A (TATA-box binding protein associated factor, RNA polymerase I subunit A)
- SMNDC1 (survival motor neuron domain containing 1)
- CEP104 (centrosomal protein 104)
- BOP1 (BOP1 ribosomal biogenesis factor)
- CLDN7 (claudin 7)
- TM4SF1 (transmembrane 4 L six family member 1)
- TRIM13 (tripartite motif containing 13)
- EI24 (EI24 autophagy associated transmembrane protein)
- ASPN (asporin)
- CARMIL1 (capping protein regulator and myosin 1 linker 1)
- CCKBR (cholecystokinin B receptor)
- BHLHE40 (basic helix-loop-helix family member e40)
- P4HA2 (prolyl 4-hydroxylase subunit alpha 2)
- CYTH1 (cytohesin 1)
- TBC1D31 (TBC1 domain family member 31)
- SZRD1 (SUZ RNA binding domain containing 1)
- CACNG5 (calcium voltage-gated channel auxiliary subunit gamma 5)
- ALPG (alkaline phosphatase, germ cell)
- ODR4 (odr-4 GPCR localization factor homolog)
- RAD50 (RAD50 double strand break repair protein)
- INKA2 (inka box actin regulator 2)
- BCL7C (BAF chromatin remodeling complex subunit BCL7C)
- C6orf62 (chromosome 6 open reading frame 62)
- CRB1 (crumbs cell polarity complex component 1)
- BLNK (B cell linker)
- ABI2 (abl interactor 2)
- CACNG4 (calcium voltage-gated channel auxiliary subunit gamma 4)
- H2BC4 (H2B clustered histone 4)
- SORBS3 (sorbin and SH3 domain containing 3)
- CAPN10 (calpain 10)
- CCND2 (cyclin D2)
- SYNE2 (spectrin repeat containing nuclear envelope protein 2)
- DNAAF2 (dynein axonemal assembly factor 2)
- AP2S1 (adaptor related protein complex 2 subunit sigma 1)
- C1orf116 (chromosome 1 open reading frame 116)
- CD3G (CD3 gamma subunit of T-cell receptor complex)
- ATF5 (activating transcription factor 5)

Down-regulated or lower (47):
- ACAA1 (acetyl-CoA acyltransferase 1)
- ADAMTS8 (ADAM metallopeptidase with thrombospondin type 1 motif 8)
- AMZ2 (archaelysin family metallopeptidase 2)
- ATG4A (autophagy related 4A cysteine peptidase)
- BEGAIN (brain enriched guanylate kinase associated)
- BTD (biotinidase)
- BTG4 (BTG anti-proliferation factor 4)
- C2orf68 (chromosome 2 open reading frame 68)
- CASK (calcium/calmodulin dependent serine protein kinase)
- CCL17 (C-C motif chemokine ligand 17)
- CD2BP2 (CD2 cytoplasmic tail binding protein 2)
- CD320 (CD320 molecule)
- CDC40 (cell division cycle 40)
- CDHR1 (cadherin related family member 1)
- COX5B (cytochrome c oxidase subunit 5B)
- CPA2 (carboxypeptidase A2)
- CREBL2 (cAMP responsive element binding protein like 2)
- CRTC3 (CREB regulated transcription coactivator 3)
- CRY2 (cryptochrome circadian regulator 2)
- CSGALNACT2 (chondroitin sulfate N-acetylgalactosaminyltransferase 2)
- CTBS (chitobiase)
- DDO (D-aspartate oxidase)
- DMAC2 (distal membrane arm assembly component 2)
- DOC2B (double C2 domain beta)
- E2F2 (E2F transcription factor 2)
- EED (embryonic ectoderm development)
- EID1 (EP300 interacting inhibitor of differentiation 1)
- EML3 (EMAP like 3)
- FAM182B (family with sequence similarity 182 member B)
- FAM50A (family with sequence similarity 50 member A)
- GNPAT (glyceronephosphate O-acyltransferase)
- H2BC8 (H2B clustered histone 8)
- HSPH1 (heat shock protein family H (Hsp110) member 1)
- IGF2R (insulin like growth factor 2 receptor)
- IKBKE (inhibitor of nuclear factor kappa B kinase subunit epsilon)
- INPP5B (inositol polyphosphate-5-phosphatase B)
- JMJD7 (jumonji domain containing 7)
- KANSL1L (KAT8 regulatory NSL complex subunit 1 like)
- LILRA6 (leukocyte immunoglobulin like receptor A6)
- MELK (maternal embryonic leucine zipper kinase)
- NAXD (NAD(P)HX dehydratase)
- NOTCH1 (notch receptor 1)
- PREPL (prolyl endopeptidase like)
- RAI14 (retinoic acid induced 14)
- SCP2 (sterol carrier protein 2)
- TEAD3 (TEA domain transcription factor 3)
- ZNF586 (zinc finger protein 586)

Gene set: CPC014 MCF7 6H-BRD-U33728988-10.0
